Organism: Homo sapiens
Source: Harmonizome dataset LINCS L1000 CMAP Signatures of Differentially Expressed Genes for Small Molecules
Set type: small molecule perturbation
Association: gene-small molecule associations by differential expression of gene following small molecule perturbation
Measurement: gene expression by L1000 assay

Increased expression (49):
MGLL ALDH1A3 RNMT TENT5A 1060P11.3 CCL18 PTGIS LPIN1 QPRT FADS1 DMD INSIG1 LSS IDI1 NR2F1 MBNL2 LDLR PDZK1 HMGCR TNFAIP3 FDPS SLC2A6 ID4 SC5D DEPTOR
FHL1 ADAMTS1 RAB31 FZD7 DHCR7 TSPAN8 GATM MSMO1 ME1 ABCA8 CEP57 ACSL3 TFPI C7 FADS2 AOX1 DDIT4 HMGCS1 GATA6 CYP51A1 SCD SQLE HOXC6 HSPA1A

Decreased expression (30):
A2M, ARNT2, BEX3, BTG3, CP, CRABP2, CXADR, CYP4B1, DCK, ECM1, EGFL6, EGFR, FCGBP, GJA1, H2AZ2, ID1, IGFBP2, IGL, KRT5, OLFML2A, PEA15, RGCC, SELENBP1, SMAD1, SULF1,
TACSTD2, TAGLN, TNFRSF21, WFDC2, ZNF395

Gene list: BRD-K77947974_-666_MCF7_6.0_h_10.0_um
